# HIF1A

Organism: Homo sapiens
Source: Harmonizome dataset LINCS L1000 CMAP CRISPR Knockout Consensus Signatures
Set type: gene perturbation
Association: gene-gene associations by differential expression of gene A following perturbation of gene B
Measurement: gene expression by L1000 assay

hypoxia inducible factor 1, alpha subunit (basic helix-loop-helix transcription factor). This gene encodes the alpha subunit of transcription factor hypoxia-inducible factor-1 (HIF-1), which is a heterodimer composed of an alpha and a beta subunit. HIF-1 functions as a master regulator of cellular and systemic homeostatic response to hypoxia by activating transcription of many genes, including those involved in energy metabolism, angiogenesis, apoptosis, and other genes whose protein products increase oxygen delivery or facilitate metabolic adaptation to hypoxia. HIF-1 thus plays an essential role in embryonic vascularization, tumor angiogenesis and pathophysiology of ischemic disease. Alternatively spliced transcript variants encoding different isoforms have been identified for this gene. [provided by RefSeq, Jul 2011] (NCBI Entrez Gene Database, 3091)

Increased expression (249):
SKIC8, EAF2, XIC, LSM5, ARID4A, HLA-DRA, MNAT1, IFI27, NUDT4, SPINK1, CXCR4, NAT1, IFITM1, TUBB2A, ID1, FABP1, KLK6, DNAJC12, TXNDC9, SLC5A6, ISG15, CAB39, LYPD1, ABCC5, ARG2,
CD9, PLK1, IGFBP2, CHN2, CD74, APOBEC3B, SCUBE2, LSM1, MX1, SNRPG, BAG3, MRPS16, GZMK, GALNT6, DPEP1, NPY, JCHAIN, DIP2C, RBX1, SRC, KIF20A, MMP10, SPPL2B, IFIT1, LYPLA1,
PSMB9, PDLIM3, ADI1, PSMB8, MGP, PLAT, IFI6, NVL, HAT1, PIK3R3, LAMP3, SELENOW, PCTP, TNNT1, PLPPR1, BST2, TSPAN1, PMM2, C7, ENPP2, BAMBI, ACP5, NUSAP1, IDI1, HLA-DRB1,
LMO2, TNFSF10, UNC13B, SAR1B, TAL1, COMMD8, CSF2RB, PCLAF, JPT1, GPRC5A, ALDH1A3, DNAJC9, METTL5, GPX7, LAMP5, NFU1, UBB, XPO7, RTCB, FCRL2, YME1L1, DCK, DEFB1, DCTN3, SPOCK1,
MCM6, RNF43, PRG2, ORC4, CXCL9, BIK, CXCL10, IFIT5, NR2F2, HLA-DPA1, RPA3, RHOB, ERAP2, GALNT14, PLN, TST, CDC42, VAMP8, VBP1, NPR1, OIP5, COL4A6, STOML2, BPHL, SMAD6,
EXOSC5, SNRPD3, CXCL14, BTG2, TMEM100, DCUN1D1, EPHB2, ADIRF, PAK1IP1, FERMT1, SLC3A1, PRKAR2B, GGH, CACYBP, MCUR1, OAS1, HIKESHI, SMS, TMEM14B, CASP1, DNAJC6, DES, CCL17, CIT, REG3A,
CCL5, IRF7, RTP4, P3H4, DENND1B, ATP10B, MZT2A, ACOT7, NELL1, ZNF593, SYT1, FCGR2B, DUOX2, MRPL17, CD3D, IFIT3, GPD1L, MRPL33, SLC7A8, RNGTT, PTPN13, CNIH4, PITPNC1, PDCD4, MMP11,
PRKCA, ADRA2A, MDK, ATP9A, AOC1, LSM8, CRELD2, HSPH1, VPREB3, OAT, SEMA3F, CXCL13, C1QBP, DPYS, ST6GAL1, PSMA5, ITGB3, COXFA4, SCRG1, ICAM2, CCNC, C1orf54, NRIP3, BHMT, TIMM23,
COA3, SLC35A3, LGALS2, POLR2F, RAB21, NPM3, SNX11, SMC1A, MRPL18, GEMIN6, SLC44A4, CEMIP, PSMD13, RPP40, TOR1A, BANK1, SORBS3, COBLL1, EREG, CRABP2, HSPE1, CAST, TM9SF3, TLR4, MT1E,
FLRT3, CDC123, COL4A5, MAP4K4, CASP4, TCL1A, SNAP25, DCAF10, WDR76, SEZ6L2, HOXC6, RAB33A, POLR2D, LYZ, FNTA, CETN2, MRPL58, NES, ADSL, PDCD10, NAAA, CD27, MMADHC, SGMS1

Decreased expression (249):
LTF, HIF1A, SERPINA1, MLPH, STK10, DSP, IKZF1, RRAGD, KDM5D, NAMPT, PLPP3, SCGB1D2, SCGB2A1, EGFL6, SCGB2A2, RPS4Y1, SLPI, LOX, PIP, G0S2, HK2, ADM, SORL1, CXCL5, ZNF395,
CXCL8, KDM3A, TMEM45A, GPM6B, BHLHE41, NEAT1, CD99, PERP, MAGEA3, KRT7, GOLGA8A, C3, CP, GBE1, STC2, GOLGA8H, TNFAIP6, MARCKSL1, PLOD2, SCD5, PFKL, GREM1, AKR1B10, CHI3L1, TACSTD2,
FGG, HPGD, SMARCA1, PLXND1, CX3CR1, INHBB, IRS2, TRAF3IP2, GPI, KRT14, FTH1, SFRP4, TFF1, ITGAM, FOXN3, TFF3, MUC5B, CEACAM6, BNIP3, SOX9, KRT19, MTA1, FPR1, GNAS, NR3C1,
CRISP3, TCN1, FCGBP, OPN3, APMAP, ACSL1, EIF4G1, SOD2, ACKR3, IQGAP2, LRRN3, PNISR, MFAP5, S100P, AGR2, PLXNC1, GALNT7, NBPF10, RTN3, BTBD3, ABCC1, CD14, RAB8A, ST6GALNAC2, ASS1,
IGFBP4, WLS, SLC46A3, IL32, ALDH1A1, HILPDA, S100A8, EIF5A, CHI3L2, ORM1, SPINK2, EIF1AY, SNAI2, DDX3Y, HSD17B2, PLAGL1, NDRG1, KANK2, CD164, NID2, PPFIA1, COXFA4L2, PKP2, NTRK2, TNFSF4,
GCH1, TIMM9, DENND5A, PRKCSH, ANKRD11, F5, CD34, NPTN, SCPEP1, HMGCS2, FGR, MAP7, SLC2A1, CD300A, PDZD2, NRCAM, PDGFRL, CHST7, CEACAM8, TNFRSF1A, CAMP, CSAD, ACOT9, PITX3, C1orf115,
WSB1, S100A9, SEC14L1, BNIP3L, ALDH3A2, HOOK2, LONP2, G6PD, USP9Y, CPE, ABLIM1, PPL, ACADVL, ADH1B, SDC2, TMPRSS4, TWIST1, DCN, PFKP, APBB2, PTGER4, LRIG1, EGFR, PCNA, GALNT2,
FCN1, TNIP1, NSUN5P1, GFPT2, FDX1, EHBP1, ANGPT1, FABP7, TCIRG1, CDK19, MINK1, GRIA2, RHOBTB3, EDNRA, MYO1F, INSM1, PTN, CHKA, PTCH1, SUSD6, COL6A3, MYO5C, LIMCH1, ELOVL5, TESMIN,
OLFML2A, CLEC7A, CPS1, APLP2, DACT1, NRIP1, VAMP1, TLK2, ABCA8, S100A7, ASPH, CDH1, SHOX2, RUNX1T1, IKBKE, HSPA2, ELAPOR1, CHGB, SNX5, PNMA1, FGB, AK4, SSX1, ORAI3, GPX3,
DLK1, VLDLR, NAA40, FBLN5, MATN2, MARCHF3, DDAH1, ANXA6, GUSBP3, ARCN1, SCG5, SLC2A5, PIK3CD, P4HA1, PCBP2, ITGB2, ENO1, AHCYL2, ITPR3, KLF2, GSDMB, TRRAP, OPHN1, OXA1L

Link: https://ncbi.nlm.nih.gov/gene/3091
